Organism: Homo sapiens
Source: Enrichr library HDSigDB Human 2021
Set type: gene signatures collected for Huntington's disease research
Resource: https://www.hdinhd.org/

Genes (754):
AATF, ABCA7, ABCA8, ABCB6, ABCD4, ACOT7, ACOT9, ACOX3, ACY3, ADA, ADAMTS20, ADCYAP1, ADGRB3, ADGRG2, ADNP, AFF4, AFMID, AIM2, ALG9, AMBRA1, AMFR, ANAPC1, ANAPC2, ANAPC5, ANKFY1,
ANKRD13A, ANKRD27, ANKRD44, ANLN, ANTXR2, ANXA5, APOD, APOL1, APOL2, APOL3, APOL4, APOLD1, ARFGAP3, ARHGAP17, ARHGEF10, ARL4C, ARL5C, ARMCX1, ARMCX4, ARMCX5, ARMCX5-GPRASP2, ARSB, ASL, ASTN1, ASXL3,
ATAD2B, ATAT1, ATG2B, ATG9A, ATG9B, ATP10B, ATXN1L, ATXN7L1, AVL9, B4GALT5, BAG2, BBX, BCL2L11, BEAN1, BEX4, BFSP1, BRIP1, BTF3, BUB3, C7, CADM3, CADPS, CAPN10, CAPN5, CARHSP1,
CAV2, CBLB, CBX4, CBX8, CCDC136, CCDC85A, CCNL1, CCT3, CD200, CDC45, CDH10, CDH15, CDH18, CDH2, CDKL3, CDYL, CENPL, CEP120, CEP135, CEP152, CEP164, CEP170, CEROX1, CERT1, CHD3,
CHDH, CHL1, CHM, CHML, CHRNA4, CHRNB2, CHTF18, CHUK, CIDEA, CILK1, CITED2, CLCN3, CLCN6, CLDN14, CLIP3, CLPB, CLVS2, CNNM3, CNTN6, COG1, COG5, COL12A1, COL5A3, COL6A2, CORO1C,
CORO7, CPNE8, CPOX, CR1, CR1L, CRACD, CRMP1, CRYBB3, CSF1, CSMD3, CSRNP3, CTDP1, CTPS1, CTXN3, CUL4A, CWC25, CXXC4, CYB5R2, CYBC1, CYP27A1, CYP2J2, CYP4X1, CYRIA, DACT1, DAPK2,
DBNDD1, DCC, DCDC2, DCLK2, DDB1, DDX21, DDX25, DDX3X, DDX3Y, DDX5, DEF8, DENND1A, DENND3, DENND4A, DENND5A, DEPP1, DGKA, DGKD, DGKE, DHRS1, DHX57, DISP2, DLX4, DMRT2, DNAJC14,
DNAJC27, DNAJC6, DNASE1L1, DNM1L, DOCK9, DOP1A, DPYSL3, DPYSL5, DRC4, DUBR, E2F3, ECHDC2, EDA2R, EDEM1, EDIL3, EFHC2, EFNB2, EHBP1, ELAC1, ELAVL3, ELOA, EMD, EMILIN2, EML1, EN2,
ENKUR, ENPP4, ENPP6, EPC1, EPM2A, ERAP1, ERCC3, ERCC5, ERN2, EVI2A, EWSR1, EXD1, EXOC2, EYA4, FAH, FAHD2A, FAHD2B, FAM117B, FAM120C, FAM124A, FAM13B, FAM149A, FAM219B, FAM53C, FANCC,
FANCG, FAT4, FBXL5, FBXO21, FBXW8, FECH, FEM1A, FGD3, FGF1, FGF10, FGFR4, FHL1, FIBIN, FKBP14, FKBP1B, FLII, FLNC, FLOT1, FLOT2, FNIP2, FOLH1, FOLH1B, FOXM1, FOXO4, FRY,
FSBP, FTSJ3, FUNDC2, FUS, GAB2, GAB4, GAK, GALNT1, GALNT13, GALNT6, GAPDH, GART, GCLC, GDI1, GID4, GJB1, GLRA3, GNE, GNG11, GNG12, GNG3, GNG4, GNL3L, GNPTAB, GNS,
GOSR1, GOSR2, GOT1, GPATCH2L, GPD1L, GPI, GPKOW, GPR85, GPRASP1, GPRASP2, GRB14, GRID2, GRK4, GRK6, GSX1, HBP1, HCN3, HGSNAT, HHIP, HIRA, HMG20A, HNRNPH2, HNRNPL, HOOK2, HP1BP3,
HPGD, HSDL1, HSP90AB1, HSP90AB3P, HSPA13, HSPA8, HSPB3, HTR5A, IAH1, IFIT2, IFIT3, IGSF10, IL12RB1, IL17RB, INPP1, INSM1, IPO13, IRF7, IRGM, ISLR2, ISY1, ISY1-RAB43, ITGAM, ITK, JAKMIP1,
JAKMIP3, KBTBD7, KCNE5, KIAA0825, KIAA1328, KIAA1671, KIDINS220, KIF11, KIF16B, KIF1A, KISS1R, KIZ, KLC1, KLF3, KLHL1, KLHL5, KMT5B, KPTN, L1CAM, LAD1, LAMA2, LAMA4, LATS2, LCP1, LCTL,
LETM2, LGALS8, LIMK2, LIN28B, LMBR1L, LONRF2, LRIG2, LRP1B, LRRN3, MAF1, MAGED2, MAGEE1, MAMLD1, MAN1B1, MAOA, MAP4K4, MAPK8IP2, MARCHF8, MARCKS, MASP1, MAST1, MCTP1, MECP2, MED23, MEIS1,
MET, MFSD6, MID2, MIGA1, MIR100HG, MIR22HG, MLH3, MMAB, MME, MMS22L, MOB3B, MORF4L1, MRI1, MS4A1, MSH2, MTDH, MTURN, MX1, MX2, MYBL1, MYBPC1, MYL6B, MYNN, MYO16, MYO1C,
MYO1E, MYT1, N4BP2L1, NAGK, NALCN, NAP1L3, NARF, NBEA, NCOA1, NCOA2, NCOA6, NDE1, NEO1, NF1, NFE2L3, NFXL1, NFYA, NIBAN1, NIF3L1, NIPAL3, NOL11, NOP14, NOPCHAP1, NPAT, NPBWR1,
NPC1, NPHP1, NPLOC4, NTSR1, NUDCD3, NUDT4, NUP133, NUP93, OCM, OCM2, ONECUT1, ONECUT2, OPTN, OSBPL5, OTUD7B, OXSR1, P4HA3, PABIR2, PAFAH1B3, PAK2, PALLD, PAPLN, PARP12, PARP4, PASK,
PAX2, PAXIP1, PCDH10, PCDH11X, PCDH11Y, PCDH15, PCDHA7, PCDHA9, PCDHB3, PCDHB5, PCDHGA10, PCDHGA11, PCDHGA9, PCDHGB2, PCDHGB6, PCDHGB7, PCED1A, PCNX1, PCNX4, PCYT1B, PDE1C, PDZRN4, PEG13, PHC1, PHF1,
PHF2, PHF20, PHF3, PIK3CD, PKD1L3, PKD2, PLAGL2, PLB1, PLD2, PLEKHM3, PLPP2, PLXNB3, PML, PNMA3, POFUT1, POGZ, POLA2, POLE, POLR2A, POLR3B, POU4F1, PPEF1, PPP1R14C, PPP1R15A, PRDM8,
PRKAA1, PRKACB, PRKDC, PRPF40A, PRPS1, PRPSAP1, PRRG1, PRSS16, PRUNE2, PSAT1, PSMB8, PSMD1, PSME1, PTPA, PTPDC1, PTPN20, PTPRF, QSER1, QSOX1, RAB5B, RAB9B, RABGAP1, RACGAP1, RAD18, RAD21,
RAF1, RALBP1, RANBP17, RAPGEF1, RAPGEF6, RBM12, RBMS1, RC3H1, RC3H2, RCC1, RDX, RELCH, REV3L, RGMB, RGS13, RGSL1, RHBDD1, RHOU, RIC8A, RIMKLB, RIOK1, RIT2, RLIM, RNASEH2B, RNASEL,
RNF130, RNF31, ROBO2, RRM1, RRP15, RSPO3, RSRC1, RTKN2, RUBCN, RUFY3, S100B, S1PR3, SAMD14, SAMD9L, SAMHD1, SAP30L, SAT2, SATB1, SAV1, SBF2, SCAPER, SCART1, SCG5, SCML4, SCN7A,
SCRN1, SEC23B, SEMA3A, SEMA3E, SEMA6A, SENP1, SEPHS1, SERPINA3, SERPINB6, SERTAD2, SETD6, SF3B3, SFMBT2, SFRP1, SGSH, SH3YL1, SILC1, SIRT1, SKAP2, SLAMF8, SLC14A1, SLC19A3, SLC1A6, SLC25A12, SLC26A11,
SLC38A1, SLC44A2, SLC45A3, SLC6A15, SLC7A8, SLITRK5, SMC1A, SMIM30, SMYD4, SND1, SNX11, SNX12, SNX27, SNX4, SOCS2, SPHKAP, SPOCK3, SPOP, SPSB1, SRSF12, SRSF6, SS18L1, SSPOP, SSTR1, STAG2,
STAM2, STAT6, STIL, STIM1, STIMATE, STK3, STMN2, STRN, STX12, SUV39H1, SV2A, SYNC, TADA2B, TAF4B, TAL1, TAOK3, TARBP1, TATDN2, TBATA, TBC1D20, TBC1D22B, TBC1D2B, TBKBP1, TCERG1, TCF12,
TCP11L2, TEDDM2P, TELO2, TET2, TFR2, TGM3, TGS1, THBS2, THSD7A, TIMM22, TJP2, TLK1, TM7SF3, TM9SF3, TMC3, TMCC2, TMCC3, TMEM165, TMEM196, TMEM200C, TMEM252, TMEM278, TMEM43, TMEM63C, TMEM8B,
TMOD3, TMPRSS5, TMPRSS7, TNFRSF13C, TOB2, TOP3A, TP53, TPH2, TPK1, TPRG1L, TPRN, TPX2, TRAK2, TRIM32, TRIM71, TRIP12, TRIP4, TRMT2B, TRNAU1AP, TRO, TRPC1, TRPV2, TRUB2, TTC17, TTC9,
TUBA1A, TUBA1B, TUBB, UBA1, UBLCP1, UBR1, USP11, USP25, USP47, USP48, VASH1, VASP, VPS11, VPS35L, VPS8, WASHC5, WDR41, WDR59, WDR6, WDR62, WDSUB1, WIZ, WNT3, WT1, XAF1,
XPA, XPO6, ZBTB39, ZBTB4, ZCCHC12, ZCCHC14, ZCCHC18, ZFAND2A, ZFHX4, ZFP28, ZFP92, ZHX1, ZKSCAN1, ZMAT1, ZMPSTE24, ZMYND11, ZNF275, ZNF296, ZNF488, ZNF503, ZNF516, ZNF557, ZNF558, ZNF592, ZNF687,
ZNF711, ZNF740, ZNF764, ZSCAN18

Set: Up-regulated Genes In Cortex Of 10 Mon HD Q175 Mice Vs Q20 PMID26900923
Study: PMID:26900923
